Organism: Homo sapiens
Source: Enrichr library LINCS L1000 Chem Pert
Set type: genes differentially expressed after treatment with a drug or compound
Resource: https://clue.io/

Up-regulated or higher (22):
CXCL14 PCOLCE2 GREM1 RAMP1 SFRP1 HLA-B CXCL8 DNMBP HLA-F GLG1 VNN1 MXRA5 COL3A1 RGS5 HLA-G MGLL HOXB6 NELL2 COL1A1 MAGEA3 MUC5B TNFAIP6

Down-regulated or lower (15):
- ALDH2 (aldehyde dehydrogenase 2 family member)
- C6orf62 (chromosome 6 open reading frame 62)
- CEACAM6 (CEA cell adhesion molecule 6)
- CLU (clusterin)
- CRIP1 (cysteine rich protein 1)
- DUSP1 (dual specificity phosphatase 1)
- FOLR1 (folate receptor alpha)
- IFITM1 (interferon induced transmembrane protein 1)
- KRT5 (keratin 5)
- KRT6A (keratin 6A)
- LEF1 (lymphoid enhancer binding factor 1)
- PGGHG (protein-glucosylgalactosylhydroxylysine glucosidase)
- SLC25A13 (solute carrier family 25 member 13)
- SNAP25 (synaptosome associated protein 25)
- TIMP3 (TIMP metallopeptidase inhibitor 3)

Gene set: LJP005 BT20 3H-SU-11274-3.33
